3d APL
Rattus norvegicus, Enrichr library TG GATES 2020

Set type: genes differentially expressed in rat or human cells and tissues after a compound
Resource: https://toxico.nibiohn.go.jp/english/

Genes (224):
Abcc4, Ablim3, Acaca, Acer2, Acly, Acmsd, Acot12, Adh4, Adipor2, Ahctf1, Ajuba, Akr1c3l1, Aldh1a3, Aldh1b1, ALDR5, Apol9a, Arhgap11a, Atxn1l, Aurka, Aurkb, Bco1, Bhlhe40, Bkgd, Bub1, C1qtnf1,
C2h4orf46, Ca2, Cacna1f, Ccna2, Ccnb1, Ccnb2, Ccnd1, Cd163, Cdc20, Cdca2, Cdkn2c, Cdkn3, Cenpf, Cenpk, Cenpw, Cep70, Ces1d, Cgn, Cks2, Clic2, Cmya5, Cpt1a, Crem, Csad, Csrnp1,
Csrp1, Cxcl1, Dcn, Ddc, Depdc1, Dlgap5, Dut, Ect2, Egr1, Lbp, Elovl6, Esco2, Ezh2, Fasn, Fbxo30, Fer1l5, Fgl1, Fkbp5, Gas6, Gca, Gck, Gde1, Gfra1, Gorab, H2ax,
H6pd, Hes6, Hmmr, Hsd11b2, Hycc2, Ifgga2l1, Ifitm3, Igfals, Igfbp1, Igfbp2, Igll2, Ikbip, Il1rap, Il33, Il6st, Inhbe, Iqgap3, Itgb3bp, Jam2, Jchain, Kif11, Kif20a, Kif20b, Kif22, Kif23,
Kng2, Knstrn, L3hypdh, Lancl1, Cdk1, Lgals1, Lgals3, Lmna, LOC100910424, LOC102549203, LOC501038, Lrp3, Ly75, Mab21l3, Macrod1, Map4k4, Mcm6, Mcts2, Me1, Melk, Mid1ip1, Mif, Mis18a, Mki67, Mpeg1,
Mt2, Mx2, Nfkbiz, Noct, Nop58, Nr1d2, Nr1i3, Nrbp2, Nrep, Nsd3, Nuf2, Nusap1, Olfml3, Parp14, Pbk, Pclaf, Pdgfra, Per2, Pggt1b, Phlda3, Phldb2, Pklr, Pla1a, Pla2g12a, Plin2,
Plk1, Plk4, Ppara, Ppp1r3b, Prc1, Prim1, Prtg, Prxl2b, Pttg1, R3hdm2, Rab30, Racgap1, Rbfa, Rbl1, Rcan1, Rcan2, Retreg1, Rfc4, Rgs16, Rhof, Rpa1, Rprm, Rrm1, Rrs1, Rtp3,
Sack1d, Saxo6, Scly, Sdr42e1, Sema3c, Shcbp1, Shisa3, Simc1, Slc13a4, Slc13a5, Slc16a10, Slc22a5, Slc25a25, Slc4a4, Smc2, Smc4, Spc24, Spc25, Spdl1, Spink1, Spon2, Srsf1, Ssx2ip, Stat3, Stil,
Tcf19, Tfr2, Thrsp, Tkfc, Tkt, Tmem176a, Tom1l2, Top2a, Trak1, Trim59, Tsku, Tubb4b, Tubb5, Tubb6, Uba7, Ube2c, Unc5cl, Usp18, Vps37b, Wfdc2, Wfdc21, Zdhhc2, Zfp367, Zscan5b
